Set: CPC014 HEPG2 6H-BRD-K14880289-10.0
Species: Homo sapiens
Database: Enrichr library LINCS L1000 Chem Pert
Set type: genes differentially expressed after treatment with a drug or compound
Resource: https://clue.io/

Up-regulated or higher (63):
ACO2 ACSBG1 ACSL5 ADAMTS7 AKR1B1 APMAP ARHGAP35 ARIH1 ATP11A ATP2B1 ATP2C1 ATP5PD ATP6V1C1 BAHCC1 BCLAF1 C11orf71 C5 CA14 CACNG4 CACNG5 CALU CARMIL1 CCDC59 CCL5 CCR9
CD163 CDC14B CETN2 CHD8 COLQ CREB1 CRIM1 CROCC DHRS7 DLGAP4 ECD EHMT1 EIF4E2 EN1 EPB41L2 FDFT1 FGF5 GABRB3 GAPDH GK2 GRWD1 JPT2 KCTD5 LAP3 NABP1
NFIB NOSIP NPM1 PRCP RAC2 SH3BP5 SHTN1 SLC5A6 SMNDC1 TCERG1 TMCO1 TRAPPC3 UTP14A

Down-regulated or lower (39):
- ACKR2 (atypical chemokine receptor 2)
- AKR7A3 (aldo-keto reductase family 7 member A3)
- AMIGO2 (adhesion molecule with Ig like domain 2)
- ANK2 (ankyrin 2)
- ARHGAP12 (Rho GTPase activating protein 12)
- ASGR1 (asialoglycoprotein receptor 1)
- CALM1 (calmodulin 1)
- CD4 (CD4 molecule)
- CD58 (CD58 molecule)
- CENPC (centromere protein C)
- CEP104 (centrosomal protein 104)
- COL18A1 (collagen type XVIII alpha 1 chain)
- CPOX (coproporphyrinogen oxidase)
- CXCL2 (C-X-C motif chemokine ligand 2)
- EHD1 (EH domain containing 1)
- EML3 (EMAP like 3)
- FBXW4P1 (F-box and WD repeat domain containing 4 pseudogene 1)
- FOXG1 (forkhead box G1)
- GNAT1 (G protein subunit alpha transducin 1)
- HFE (homeostatic iron regulator)
- KRT31 (keratin 31)
- OAT (ornithine aminotransferase)
- PLPBP (pyridoxal phosphate binding protein)
- STAT3 (signal transducer and activator of transcription 3)
- TJP1 (tight junction protein 1)
- TMEM258 (transmembrane protein 258)
- VCP (valosin containing protein)
- ZNF783 (zinc finger protein 783)
- ZNF787 (zinc finger protein 787)
- ZNF79 (zinc finger protein 79)
- ZNHIT2 (zinc finger HIT-type containing 2)
- ZNHIT3 (zinc finger HIT-type containing 3)
- ZNHIT6 (zinc finger HIT-type containing 6)
- ZNRF4 (zinc and ring finger 4)
- ZP2 (zona pellucida glycoprotein 2)
- ZSCAN12 (zinc finger and SCAN domain containing 12)
- ZSCAN16 (zinc finger and SCAN domain containing 16)
- ZYX (zyxin)
- ZZEF1 (zinc finger ZZ-type and EF-hand domain containing 1)
